Organism: Homo sapiens
Source: CM4AI KOLF21J CRISPRi Gene Perturbation Atlas, Harmonizome

Up-regulated genes (228):
MUC20, FCER2, FATE1, LST1, OR10A4, NXPE4, SPMAP1, ENPP3, PIRT, CTAGE1, SCRT1, SPDYE6, TRPV6, SPOCK2, SEMA3G, H3C12, TPSD1, ARF6, PITX2, ACAT2, FBXO39, MLANA, C10orf53, ALDH8A1, TMEM238L,
ALX4, FBXO47, SEC23IP, TNFRSF1A, PGC, MTMR11, SCAMP5, PEPD, SCML4, FAM216B, PRPH, ERI3, SHH, TMEM275, DES, CIROP, CHSY1, STEAP4, CFB, XRRA1, ANGPTL4, SPECC1L, TMPRSS7, ESPNL, SSMEM1,
HBA1, MECR, FUT3, LENG9, LAMP3, H2AC8, CDPF1, NPDC1, PCDHGB5, FGF21, GJD4, SFTPD, SCGN, KRTAP9-3, NXF1, NMUR2, SINHCAF, MOBP, CHAD, SLC22A7, TCEA3, RAB7B, GLT1D1, ANGPTL6, SLC25A2,
ROPN1L, SPATA9, ESM1, CHRNB3, HTR3C, HCRTR2, NCOR1, CATSPERT, MMEL1, TRPM8, C1orf162, MC4R, FBXO17, ENPP7, PRSS54, CDK5RAP1, SIGMAR1, IGSF22, SHISA6, CELA2A, H2BW2, TIMM23B, CXorf58, CIMAP1D, CD177,
NTRK1, SYT5, FBXO15, CDV3, HAS1, TRARG1, ARHGEF3, GJB6, TMEM225B, SMIM35, TXLNA, BFSP2, IMMP1L, NLRP6, LYAR, TCF4, SYN3, OR8D4, TRIM60, DRD1, RHOT1, NOA1, NAPEPLD, SAA2, XCR1,
DRC7, SLC25A19, TRIM31, MPIG6B, HGD, OSR2, ALLC, CENPP, OR13A1, SPINT3, OR6B1, CCDC187, ACR, GPR22, C4orf17, GAD1, SDR16C5, TCHHL1, MAGEC3, FNDC1, PAGE2B, SLC22A13, CD48, CD164, P2RX7,
PAK5, MEIOSIN, OCEL1, OCM2, SPAG9, SERPINA2, CST4, STPG3, CRYAA, G6PC1, TMPRSS11F, S100G, DEPP1, OR4M2, RGS22, CRYGN, SPDYE9, GALNT15, NKX6-2, SELE, UQCC5, TLX2, EBF2, PNPLA1, KPNA7,
CCDC190, CACNG3, GATA4, HEPACAM, ARL1, GABRA6, PCDHGC3, FAM180A, PRR20G, PMP22, PMCH, GUCY2F, IL31RA, TMC3, TREX2, CEP57L1, TMEM45B, FAM86B2, WDPCP, MYH8, MOV10L1, ALDOB, BANF2, GLUD2, MUC16,
SUPT20HL1, KCNK7, COL22A1, TRIAP1, OSBP, TMEM179, TMPRSS15, DIPK2B, CWC27, IKBIP, ZNF526, CIMIP7, ANGPTL8, KIAA1755, ERVFRD-1, LY6S, B3GALT2, FOSL2, SLFN12L, CFAP126, NKX6-3, SERPINC1, SLC52A1, SPRTN, FOXD1,
TNN, CALHM1, OTOS

Silenced gene: SSBP2
